Experiment: ADNP DEFICIENCY MOUSE GSE4068 CREEDSID GENE 718 DOWN
Species: Mus musculus (genes given as human orthologs)
Database: ChEA3 benchmark signatures
Content: genes that go down after a single transcription factor is knocked out, knocked down or overexpressed (GEO study)

Genes (105):
- EEF2 (eukaryotic translation elongation factor 2)
- BEX3 (brain expressed X-linked 3)
- SULF2 (sulfatase 2)
- RPL21 (ribosomal protein L21)
- RPS17 (ribosomal protein S17)
- HSP90AA1 (heat shock protein 90 alpha family class A member 1)
- RPS10 (ribosomal protein S10)
- NDUFS2 (NADH:ubiquinone oxidoreductase core subunit S2)
- RPS26 (ribosomal protein S26)
- DDX3X (DEAD-box helicase 3 X-linked)
- RPL10 (ribosomal protein L10)
- UBA52 (ubiquitin A-52 residue ribosomal protein fusion product 1)
- RPL4 (ribosomal protein L4)
- SRSF5 (serine and arginine rich splicing factor 5)
- RACK1 (receptor for activated C kinase 1)
- RPL8 (ribosomal protein L8)
- DCTN2 (dynactin subunit 2)
- CDK2AP1 (cyclin dependent kinase 2 associated protein 1)
- BUD23 (BUD23 rRNA methyltransferase and ribosome maturation factor)
- RPL13A (ribosomal protein L13a)
- SLC38A1 (solute carrier family 38 member 1)
- HSP90AB1 (heat shock protein 90 alpha family class B member 1)
- NSFL1C (NSFL1 cofactor)
- MRPL32 (mitochondrial ribosomal protein L32)
- GCSH (glycine cleavage system protein H)
- CCT3 (chaperonin containing TCP1 subunit 3)
- MAD2L1 (mitotic arrest deficient 2 like 1)
- CHCHD2 (coiled-coil-helix-coiled-coil-helix domain containing 2)
- RPLP1 (ribosomal protein lateral stalk subunit P1)
- TMA7 (translation machinery associated 7 homolog)
- PRIM2 (DNA primase subunit 2)
- HSPA8 (heat shock protein family A (Hsp70) member 8)
- RPS18 (ribosomal protein S18)
- ACTG1 (actin gamma 1)
- YWHAE (tyrosine 3-monooxygenase/tryptophan 5-monooxygenase activation protein epsilon)
- HMGB3 (high mobility group box 3)
- PHB2 (prohibitin 2)
- MAGOH (mago homolog, exon junction complex subunit)
- VDAC2 (voltage dependent anion channel 2)
- HMGN1 (high mobility group nucleosome binding domain 1)
- RPL23A (ribosomal protein L23a)
- RPS23 (ribosomal protein S23)
- DBI (diazepam binding inhibitor, acyl-CoA binding protein)
- AFP (alpha fetoprotein)
- RPL35A (ribosomal protein L35a)
- RBP4 (retinol binding protein 4)
- SOX11 (SRY-box transcription factor 11)
- SNRNP27 (small nuclear ribonucleoprotein U4/U6.U5 subunit 27)
- RPL11 (ribosomal protein L11)
- PTMA (prothymosin alpha)
- GAPDH (glyceraldehyde-3-phosphate dehydrogenase)
- RPL3 (ribosomal protein L3)
- HMGA2 (high mobility group AT-hook 2)
- RPS5 (ribosomal protein S5)
- RPL35 (ribosomal protein L35)
- ACTA2 (actin alpha 2, smooth muscle)
- NPM1 (nucleophosmin 1)
- PABPC1 (poly(A) binding protein cytoplasmic 1)
- SET (SET nuclear proto-oncogene)
- TPM4 (tropomyosin 4)
- XIST (X inactive specific transcript)
- SELENOF (selenoprotein F)
- PARP1 (poly(ADP-ribose) polymerase 1)
- RPL38 (ribosomal protein L38)
- TTR (transthyretin)
- RPLP0 (ribosomal protein lateral stalk subunit P0)
- PPP1CA (protein phosphatase 1 catalytic subunit alpha)
- CCT8 (chaperonin containing TCP1 subunit 8)
- RPL6 (ribosomal protein L6)
- ACTB (actin beta)
- RPL15 (ribosomal protein L15)
- RPL23 (ribosomal protein L23)
- MTCH1 (mitochondrial carrier 1)
- SEPTIN9 (septin 9)
- NUP107 (nucleoporin 107)
- TUBA1B (tubulin alpha 1b)
- RPL28 (ribosomal protein L28)
- ATP5MC3 (ATP synthase membrane subunit c locus 3)
- PSMA4 (proteasome 20S subunit alpha 4)
- RPS25 (ribosomal protein S25)
- RPS4X (ribosomal protein S4 X-linked)
- TWIST1 (twist family bHLH transcription factor 1)
- RPL7 (ribosomal protein L7)
- CCT2 (chaperonin containing TCP1 subunit 2)
- MIF (macrophage migration inhibitory factor)
- EEF1G (eukaryotic translation elongation factor 1 gamma)
- RPL27A (ribosomal protein L27a)
- VIM (vimentin)
- APOE (apolipoprotein E)
- SLC25A3 (solute carrier family 25 member 3)
- TDG (thymine DNA glycosylase)
- RPL26 (ribosomal protein L26)
- RPS21 (ribosomal protein S21)
- EEF1A1 (eukaryotic translation elongation factor 1 alpha 1)
- PCNA (proliferating cell nuclear antigen)
- RPS2 (ribosomal protein S2)
- RPL22 (ribosomal protein L22)
- TPT1 (tumor protein, translationally-controlled 1)
- RPS29 (ribosomal protein S29)
- RPS11 (ribosomal protein S11)
- RPS7 (ribosomal protein S7)
- RAN (RAN, member RAS oncogene family)
- USP10 (ubiquitin specific peptidase 10)
- PGAM1 (phosphoglycerate mutase 1)
- USP5 (ubiquitin specific peptidase 5)
